CPC014 HT29 6H-bml-st330-10.0
Homo sapiens, Enrichr library LINCS L1000 Chem Pert

Set type: genes differentially expressed after treatment with a drug or compound
Resource: https://clue.io/

Up-regulated or higher (23):
SMC1A SH3BP5 PTK2B MELK EP300 CD81 INVS COMT AGPAT2 ANKRD12 CAPRIN1 CLN3 ERGIC3 ALDOB RPAP1 B3GALT1 MBNL2 PROS1 CEP97 SYNGR3 GJB5 HSPH1 RNF34

Down-regulated or lower (6):
- CCKBR (cholecystokinin B receptor)
- AURKA (aurora kinase A)
- PTPRC (protein tyrosine phosphatase receptor type C)
- ABHD5 (abhydrolase domain containing 5, lysophosphatidic acid acyltransferase)
- NPY (neuropeptide Y)
- CCHCR1 (coiled-coil alpha-helical rod protein 1)
